Organism: Homo sapiens
Source: Enrichr library LINCS L1000 Chem Pert
Set type: genes differentially expressed after treatment with a drug or compound
Resource: https://clue.io/

Up-regulated or higher (21):
ABCA6, ADAM23, ALDH7A1, CA14, CALM1, CARMIL1, CASP10, CCDC33, COQ8A, EHMT1, EPRS1, ICAM3, IDH3A, IL27RA, ITCH, ITSN1, NTRK2, P2RY14, PHKG2, PTK2B, RBCK1

Down-regulated or lower (7):
- PTMA (prothymosin alpha)
- REEP4 (receptor accessory protein 4)
- CHERP (calcium homeostasis endoplasmic reticulum protein)
- NPEPL1 (aminopeptidase like 1)
- ZRSR2 (zinc finger CCCH-type, RNA binding motif and serine/arginine rich 2)
- ZNRF4 (zinc and ring finger 4)
- NRG1 (neuregulin 1)

Set: CPC019 HT29 6H-BRD-K86027709-10.0
